Organism: Mus musculus
Source: Enrichr library HDSigDB Mouse 2021
Set type: gene signatures collected for Huntington's disease research
Resource: https://www.hdinhd.org/

Genes (429):
Aak1, Abca1, Abcb4, Abhd2, Acaa2, Acot1, Acsf2, Acta2, Actg1, Adam21, Adgrl4, Adi1, Agbl1, Agmat, Ahnak2, Aldh18a1, Aldh1a3, Aldh1a7, Alpk2, Ampd1, Anapc10, Antxr1, Antxr2, Anxa1, Anxa2,
Anxa5, Aoah, Aoc3, Aox1, Aqp4, Arhgdib, Arrdc2, Art3, Asb18, Asb8, Aspn, Atl3, Atp1a1, Atp1b3, Atp6ap2, B2m, Bach2, Bard1, Bhlhe41, Bhmt2, Birc3, Bnc2, Boc, Boll, Btg1,
Cab39, Cacna2d1, Cald1, Calm2, Calm3, Carhsp1, Cbl, Cbx5, Ccdc3, Ccdc62, Ccn2, Ccnd2, Cd109, Cd163, Cd38, Cd44, Cd47, Cd53, Cd81, Cd9, Cdh11, Cdh2, Cenpo, Cep85l, Cerkl,
Chgb, Chn1, Chrdl1, Cipc, Ckb, Clcn3, Clic4, Cmklr1, Cnn2, Cnn3, Col4a3, Col4a4, Col4a5, Colq, Copz2, Cp, Cpxm2, Crim1, Csgalnact1, Ctss, Cxadr, Cxcl12, Cxxc4, Cyb5a, Cysltr1,
Dab2, Dcn, Ddx5, Dlk1, Dnah11, Dnajb5, Dnajb6, Dock11, Dpy30, Dvl1, Dync1i1, Dynll1, Dynlt3, Ebf2, Ecm2, Efemp1, Egf, Ei24, Eif3l, Eif4a2, Elovl5, Emp1, Eno1b, Eno2, Entpd1,
Epb41l3, Ephx1, Eps8, Erh, Errfi1, Esr1, Esyt1, Ets1, Eya1, Fabp4, Fam174a, Fam220a, Fgl2, Fhod1, Fibin, Fitm1, Flna, Fmod, Foxp2, Fsd1l, Fth1, Gab1, Gadl1, Galntl6, Gamt,
Gas2, Gca, Gng11, Gpc3, Gpc6, Gpd1l, Gpd2, Gpr137b, Gpx3, Grb10, Grk3, Gsdme, Gsr, Gstm2, Gucy1b1, Gucy1b2, Hcn1, Hfm1, Hgsnat, Hnrnpab, Hnrnph1, Hnrnpm, Hsd17b11, Hspa2, Hspb2,
Htatip2, Igf2, Igfbp4, Igfbp7, Ikzf2, Iscu, Itga5, Itga6, Itgb1bp1, Jag1, Jph1, Jpt1, Katnal1, Kcnq5, Kctd10, Kdr, Kif1b, Klhl5, Kpna3, Lair1, Larp6, Lgalsl2, Lgr5, Lipa, Lmod3,
Lpar6, Lrp1, Lrrn1, Lum, Macf1, Map1a, Map1b, Map2k1, Map3k5, Mapkapk3, Mapre1, Mboat2, Mcam, Mctp1, Me2, Meox1, Mlf1, Mllt11, Mpc1, Mpp7, Mrpl23, Mrpl40, Ms4a4a, Msantd3, Msn,
Mss51, Mstn, mt-Nd6, Myh11, Myh9, Myo1b, Myo1d, Myof, Myoz3, Ncam1, Ndrg1, Nedd1, Nedd4, Nek10, Neo1, Nes, Nipal1, Nipal2, Nipsnap3b, Nkain1, Nmi, Nnmt, Nop10, Npc2, Nqo1,
Nr4a2, Nr4a3, Nrep, Nrg4, Nrn1, Osbpl3, Osbpl6, Osmr, Oxnad1, Parva, Pax3, Pdcd4, Pdp1, Pebp4, Pecam1, Penk, Perp, Pex5l, Pfkfb1, Pgrmc1, Phkg1, Phtf2, Picalm, Pik3r3, Pip4p2,
Pitpnb, Pkp2, Plat, Plekhh2, Plin3, Plk2, Plod2, Plpp1, Pls3, Plscr4, Pltp, Plvap, Pmp22, Postn, Pparg, Ppcs, Ppm1j, Ppox, Ppp1r1c, Ppp1r36, Ppp1r3a, Ppp2r1b, Prcp, Prelp, Prepl,
Prkag2, Prkcq, Prkx, Prrg1, Prss23, Prune2, Prxl2a, Psma3, Psmb6, Psmd14, Ptgfr, Ptp4a3, Ptpn13, Pts, Pwwp3b, Pygl, Pyroxd1, Rab10, Rab31, Rasgrp3, Rasl10b, Rbms2, Rbpms, Rcbtb1, Resf1,
Rgs2, Rhobtb1, Rimklb, Ripor2, Rnf130, Rock2, Ropn1, Rspo3, Rxrg, Sat1, Satb1, Sbds, Scn2b, Scn7a, Sdcbp, Sema3c, Sema6d, Sf3a3, Sfrp1, Sgca, Sh3bgrl, Sh3pxd2a, Sik2, Sim1, Sim2,
Six1, Slc2a12, Slc2a3, Slc35d2, Slc38a1, Slc38a6, Slc43a3, Slc44a5, Snai2, Snx33, Soat1, Sod1, Sod2, Son, Sos2, Sox6, Spag17, Sparc, Spg21, Spire1, Sptbn1, Sptssa, Spx, Srgn, Srsf9,
Steap4, Styx, Swap70, Synj2bp, Tacc1, Tagln, Tagln2, Tbc1d16, Tbc1d2b, Tcp11l2, Tecrl, Tent5c, Tet1, Tgfbi, Tgfbr2, Thbs1, Thbs4, Thy1, Tiam2, Timp2, Tmem108, Tmem135, Tmem161b, Tmem45a, Tmem87a,
Tmem98, Tnc, Tnfaip8l3, Tnks2, Tnnt2, Tram1, Trib1, Trim38, Trim63, Tspan13, Tspan6, Tuba1a, Tuba1b, Tuba1c, Twsg1, Txlnb, Tyrp1, Tyw3, Uchl1, Ucp2, Unc13b, Usp38, Vcan, Vim, Wbp1l,
Ywhah, Zbtb44, Zfp36l1, Zyg11b

Set: Myotonic Dystrophy 2 Vs Non-Myotonic Dystrophy Markers In Human Skeletal Muscle GSE48828
Study: GSE48828
